# Proteostasis rna metabolism abundant differentially, PMC5655833 (Table2)

Organism: Homo sapiens
Source: Enrichr library Table Mining of CRISPR Studies
Set type: hits from tables of published CRISPR screens

Genes (21):
- ADRM1 (ADRM1 26S proteasome ubiquitin receptor)
- AHSA1 (activator of HSP90 ATPase activity 1)
- CD2BP2 (CD2 cytoplasmic tail binding protein 2)
- CDC5L (cell division cycle 5 like)
- CIRBP (cold inducible RNA binding protein)
- CRYAB (crystallin alpha B)
- DDX21 (DExD-box helicase 21)
- HNRNPA0 (heterogeneous nuclear ribonucleoprotein A0)
- HNRNPD (heterogeneous nuclear ribonucleoprotein D)
- HNRNPDL (heterogeneous nuclear ribonucleoprotein D like)
- HNRNPH2 (heterogeneous nuclear ribonucleoprotein H2)
- HNRNPL (heterogeneous nuclear ribonucleoprotein L)
- HP1BP3 (heterochromatin protein 1 binding protein 3)
- HSP90AA1 (heat shock protein 90 alpha family class A member 1)
- HSP90AB1 (heat shock protein 90 alpha family class B member 1)
- HSPA4 (heat shock protein family A (Hsp70) member 4)
- HSPB1 (heat shock protein family B (small) member 1)
- HSPH1 (heat shock protein family H (Hsp110) member 1)
- MACROH2A2 (macroH2A.2 histone)
- UBLCP1 (ubiquitin like domain containing CTD phosphatase 1)
- UCHL5 (ubiquitin C-terminal hydrolase L5)

Study: PMC5655833
